Organism: Homo sapiens
Source: Enrichr library LINCS L1000 Chem Pert
Set type: genes differentially expressed after treatment with a drug or compound
Resource: https://clue.io/

Up-regulated or higher (188):
SPINK1, FADS1, CEMIP2, NFIL3, SERPINE1, CPVL, MT1F, HMGCS1, LTBP1, IGFBP5, CEBPA, EPHX1, WFDC1, CCN1, SCGB1A1, IFI6, PODXL, ADGRE5, RGS16, BASP1, RPS11, SLC6A8, PRKCA, TIMP1, ANK2,
CD55, PALLD, NPC1, IFI27, SRPX, NCAM1, LPIN1, GADD45B, COL1A1, HSD17B11, FSTL1, INSIG1, RBP1, TGFBI, EIF1AY, CMAHP, DDAH1, FBLN5, MAOB, PYGL, FGFR1, MSX1, PRKAR2B, CDH3, FOXO4,
TMEM45A, LBH, LAMP2, ID3, RRAGD, TSPAN3, CDKN1A, LIPA, BTG1, NEDD9, ADM, COTL1, MT1G, NELL2, SOX4, GABARAPL1, MIR22HG, RAB29, GDPD5, DHRS2, S100A4, EPB41L2, CCNA1, CD24, KLF10,
ATF3, HEY1, PTN, BEX1, COL1A2, FYN, IFIT1, FXYD6, SLC24A3, SAT1, TXNRD1, MT1H, SCPEP1, CCNG2, NT5E, NRN1, POR, TRIM2, BNIP3L, CSRP1, CDKN1C, ETS2, PCSK1N, TPP1, FUCA1,
ATP1B1, PLCB4, MYO10, PIP5K1B, CAV2, TFPI, EGR1, GRN, AAMDC, ADGRG2, SERPINE2, LDLR, LGALS1, LPCAT1, CSRP2, DDIT4, GPC3, LGMN, FOLR1, RGS2, ISG15, ANXA1, MX2, ETV5, MT2A,
VIM, GRK5, LYZ, GNB5, PAPSS2, LIMCH1, IGF2BP3, JPT1, STOM, BST2, PPP3CA, RABGAP1L, SLC26A2, GSTA4, COL6A3, IGFBP3, FOXN3, SFXN3, CTSL, HMOX1, CDC42EP3, FGF9, DUSP6, TXNIP, MT1X,
TUFT1, RAB11FIP1, SLPI, H2BC5, STXBP1, ID1, CKB, VCL, CITED2, IFI30, AOX1, GLRX, SLC2A3, ID2, H2BC12L, GATA6, TSPAN7, AKAP12, DUSP10, TMSB15A, TENT5A, IER5, CYTH1, TSPAN8, JAG1,
ACOT9, STX1A, GSTA1, HLA-DQA1, PLIN2, CFD, NDRG1, PNMA2, ENPP1, GM2A, LGALS3BP, STC1, QSOX1

Down-regulated or lower (111):
- ACAT2 (acetyl-CoA acetyltransferase 2)
- AHNAK2 (AHNAK nucleoprotein 2)
- ALDH3A1 (aldehyde dehydrogenase 3 family member A1)
- ALDH3B2 (aldehyde dehydrogenase 3 family member B2)
- AR (androgen receptor)
- ATF5 (activating transcription factor 5)
- AUTS2 (activator of transcription and developmental regulator AUTS2)
- AZGP1 (alpha-2-glycoprotein 1, zinc-binding)
- BCLAF1 (BCL2 associated transcription factor 1)
- BDH1 (3-hydroxybutyrate dehydrogenase 1)
- BHLHE41 (basic helix-loop-helix family member e41)
- BRCA1 (BRCA1 DNA repair associated)
- C1QBP (complement C1q binding protein)
- C2CD5 (C2 calcium dependent domain containing 5)
- CA12 (carbonic anhydrase 12)
- CCNA2 (cyclin A2)
- CCNE2 (cyclin E2)
- CDC25A (cell division cycle 25A)
- CDK1 (cyclin dependent kinase 1)
- CDK4 (cyclin dependent kinase 4)
- CHI3L1 (chitinase 3 like 1)
- COBLL1 (cordon-bleu WH2 repeat protein like 1)
- CRNKL1 (crooked neck pre-mRNA splicing factor 1)
- CSE1L (chromosome segregation 1 like)
- DBF4 (DBF4-CDC7 kinase regulatory subunit)
- DCTPP1 (dCTP pyrophosphatase 1)
- DPH2 (diphthamide biosynthesis 2)
- ESPL1 (extra spindle pole bodies like 1, separase)
- ESR1 (estrogen receptor 1)
- FIS1 (fission, mitochondrial 1)
- GATA3 (GATA binding protein 3)
- GINS1 (GINS complex subunit 1)
- GINS2 (GINS complex subunit 2)
- GINS3 (GINS complex subunit 3)
- GRWD1 (glutamate rich WD repeat containing 1)
- GUCY1A1 (guanylate cyclase 1 soluble subunit alpha 1)
- GUCY1B1 (guanylate cyclase 1 soluble subunit beta 1)
- H2BC8 (H2B clustered histone 8)
- ICAM3 (intercellular adhesion molecule 3)
- IFRD2 (interferon related developmental regulator 2)
- IGFBP7 (insulin like growth factor binding protein 7)
- IL1RN (interleukin 1 receptor antagonist)
- IRX5 (iroquois homeobox 5)
- ISOC1 (isochorismatase domain containing 1)
- JADE2 (jade family PHD finger 2)
- KIF11 (kinesin family member 11)
- KLK6 (kallikrein related peptidase 6)
- KRT14 (keratin 14)
- LCN2 (lipocalin 2)
- LRIG1 (leucine rich repeats and immunoglobulin like domains 1)
- LTF (lactotransferrin)
- MAD2L1 (mitotic arrest deficient 2 like 1)
- MAL (mal, T cell differentiation protein (MAL blood group))
- MBP (myelin basic protein)
- MELK (maternal embryonic leucine zipper kinase)
- MGMT (O-6-methylguanine-DNA methyltransferase)
- MREG (melanoregulin)
- MRPL11 (mitochondrial ribosomal protein L11)
- MRPS12 (mitochondrial ribosomal protein S12)
- MRPS2 (mitochondrial ribosomal protein S2)
- MRPS35 (mitochondrial ribosomal protein S35)
- MUC16 (mucin 16, cell surface associated)
- MYO5C (myosin VC)
- NBN (nibrin)
- NETO2 (neuropilin and tolloid like 2)
- NID2 (nidogen 2)
- NME4 (NME/NM23 nucleoside diphosphate kinase 4)
- NR1H2 (nuclear receptor subfamily 1 group H member 2)
- NRIP1 (nuclear receptor interacting protein 1)
- NUP88 (nucleoporin 88)
- PAIP1 (poly(A) binding protein interacting protein 1)
- PAK1IP1 (PAK1 interacting protein 1)
- PCLAF (PCNA clamp associated factor)
- PDZK1 (PDZ domain containing 1)
- PIP (prolactin induced protein)
- PKP4 (plakophilin 4)
- PLK1 (polo like kinase 1)
- POLE3 (DNA polymerase epsilon 3, accessory subunit)
- PPIF (peptidylprolyl isomerase F)
- PTBP3 (polypyrimidine tract binding protein 3)
- RAD51 (RAD51 recombinase)
- RAD51AP1 (RAD51 associated protein 1)
- RFC3 (replication factor C subunit 3)
- RGS1 (regulator of G protein signaling 1)
- RGS5 (regulator of G protein signaling 5)
- RPL10 (ribosomal protein L10)
- RPL37A (ribosomal protein L37a)
- RRM2 (ribonucleotide reductase regulatory subunit M2)
- SHCBP1 (SHC binding and spindle associated 1)
- SPDEF (SAM pointed domain containing ETS transcription factor)
- SPON1 (spondin 1)
- SRM (spermidine synthase)
- SUV39H1 (SUV39H1 histone lysine methyltransferase)
- TACSTD2 (tumor associated calcium signal transducer 2)
- TFAP2A (transcription factor AP-2 alpha)
- TLCD3A (TLC domain containing 3A)
- TNS3 (tensin 3)
- TOP2A (DNA topoisomerase II alpha)
- TPD52L1 (TPD52 like 1)
- TRAPPC2L (trafficking protein particle complex subunit 2L)
- TSKU (tsukushi, small leucine rich proteoglycan)
- TYMS (thymidylate synthetase)
- UBE2C (ubiquitin conjugating enzyme E2 C)
- UBE3A (ubiquitin protein ligase E3A)
- URI1 (URI1 prefoldin like chaperone)
- XBP1 (X-box binding protein 1)
- XIST (X inactive specific transcript)
- YKT6 (YKT6 vesicular SNARE protein)
- ZBTB20 (zinc finger and BTB domain containing 20)
- ZNF512B (zinc finger protein 512B)
- ZWINT (ZW10 interacting kinetochore protein)

Gene list: LJP008 MCF7 24H-mocetinostat-10
